# LM-1685

Organism: Homo sapiens
Source: Enrichr library LINCS L1000 Chem Pert Consensus Sigs
Set type: genes differentially expressed after treatment with a drug or compound
Resource: https://maayanlab.cloud/sigcom-lincs/#/Download

Up-regulated or higher (249):
ABCG2, ACAT1, ACKR3, ACTN1, AFP, AIM2, ALDH1A1, ANXA3, AP2M1, APMAP, APOD, ARMCX5, ARPC1B, ASS1, ATP6V0E2, BBX, BCL11B, BCR, BMP2, BNC2, CACNB2, CAV1, CAV2, CCK, CCN1,
CCN2, CCN3, CCNE2, CD14, CD44, CD58, CD93, CD96, CDK4, CDR2, CENPF, CENPU, CFD, CHMP6, CHN1, CKB, CLTC, CNPY3, COL11A1, COL18A1, COL5A2, COL6A2, COMP, CREB1, CRIP2,
CRKL, CSGALNACT1, CXCL1, CXCL6, CXCL8, DAAM1, DCLK1, DDX10, DDX3Y, DEGS1, DTL, DUOX2, ECPAS, ECT2, EFNA4, EGR3, ELOVL5, ELP1, EOGT, F2RL1, FASTKD5, FBLN1, FCGBP, FEZ1, FOSB,
FRAT1, FUCA1, FZD6, G3BP1, GALC, GALNT7, GFPT2, GNA11, GNG12, GPER1, GPRASP1, GRAMD4, GSDME, GSTM3, GSTT1, GTPBP8, HBB, HDAC9, HGD, HLTF, HMGB2, HOXB6, HOXB7, HSD11B2, IARS2,
ID3, IGSF3, IKZF1, IL32, IL7R, ING2, INHBB, INPP5F, JAG1, KDM5D, KIAA0753, KLHL9, KLK2, LAMA5, LAMB1, LCN2, LOXL2, LPAR6, LRRN3, LTF, LXN, LY86, MARCKSL1, MATN2, MCAM,
MDK, MED15, MGP, MMP1, MORC4, MRPS2, MSRB2, MT1H, MT1X, MT2A, MTA1, MUC4, NBEA, NDC80, NEK2, NELL2, NID2, NINJ1, NLGN4X, NPTN, NR1H2, NR3C2, NR4A1, NR4A2, NUDT4,
NUP50, NVL, OSTM1, OXCT1, P2RY2, PACSIN2, PARM1, PATZ1, PBK, PCNA, PDE4D, PDE9A, PEX6, PI4KA, PIP, PLA2G2A, PLEKHA1, PLK2, PLOD2, PLP1, PLPP3, PLXNB2, PNMA1, POSTN, PPOX,
PPP1R2, PPP2R5E, PRPF4, PRUNE1, PTPRG, RANBP1, RBM47, RCAN1, RELB, RGS5, RHOBTB3, RIN2, RNASET2, RNF144A, RNF38, RNH1, RPS4Y1, RTN1, SAMM50, SAP30, SCG2, SCNN1A, SCPEP1, SELE, SELENBP1,
SERPINF1, SHTN1, SIDT1, SLC25A1, SLC25A4, SLC26A2, SLC29A1, SLIT2, SMAD3, SMS, SNAPC1, SNTB2, SORD, SORL1, SPA17, SPAG1, SPOCK1, SRPX, STAB1, SYBU, SYNE2, TBC1D16, TCN1, TFRC, TG,
TGFBR2, TGIF1, TMX1, TMX4, TNFRSF21, TNFRSF25, TOP2A, TOR1AIP1, TPO, TPSAB1, TPSB2, TRIM37, TSPAN4, TYMS, USP13, UST, UXS1, VCAM1, VEGFA, VEZF1, VLDLR, VPS28, YWHAH, ZNF331

Down-regulated or lower (242):
HPGD, OAS3, UBE2H, IFIT3, MYOZ2, CRABP2, TOP1, RNF125, MANF, IRAK1, TNFRSF11B, ADAM12, BBOX1, GSTA1, EDEM3, NSDHL, CD52, KLK10, LAP3, RAMP1, DKC1, TTN, PERP, SCD5, UQCR11,
KLK6, ENO3, DDIT4, TNNI1, GPR37, MYL2, KLK11, MRPS16, CRNN, HERC5, AQP3, IFI44, GLUL, TFPI2, ACP5, HOPX, ATP5ME, IFIT1, RHCG, MNAT1, EREG, YWHAE, GABRP, LUM, IGFBP2,
DEPP1, TMEM176B, ARAP2, RNF167, AKR1C3, TFPI, LY6E, PRSS8, PTPN13, CXCL14, WNT5A, MYBPC1, SLC34A2, RSAD2, MZB1, CALML3, C4BPA, MYO1B, BEX1, TPP2, MMP7, SEL1L3, SLPI, MYL1, TNNC1,
ITGA4, UBL5, HABP2, ATP8B1, FJX1, ZNF721, LPL, MYL3, SSR4, EIF5, SEL1L, TAC1, PPL, LAMP3, HERPUD1, CEMIP, AK4, LDOC1, OPHN1, ELOB, DKK3, RASGRP3, ZDHHC11, RRBP1, MYOZ1,
IGFBP5, CHI3L1, MDFIC, XPO7, MYL6B, NRP1, RRS1, ATP9A, TACSTD2, CLDN10, EIF5A, CCL18, MREG, LMCD1, COQ8A, WNK1, DOK5, ISG15, FCN3, MLC1, CYP2C18, MAP7, TRPS1, HEY1, CCL22,
ECM1, HERC6, WNT5B, RFTN1, DACH1, FOLR1, ACAT2, CCR1, MKNK2, ALDH8A1, NPIPB3, LRP12, COBLL1, ENDOU, HP, GAB2, DRAM1, IFI6, CYP1B1, SST, FGG, LPIN1, SLCO3A1, GNAS, ESRP1,
NUDCD3, MFGE8, GABARAPL2, MBOAT2, FOXC1, FBLN5, TNNT1, ECHDC2, SLC25A20, BATF3, CTSZ, SMAD6, ADIPOR2, CRHBP, COBL, CRABP1, PRDX6, SCD, OAS2, FGB, MOXD1, FKBP11, KLK13, CRCT1, ATP1A2,
CGA, KLHL41, ZNF426, CHCHD2, ZNF587, SPINK2, TCEAL9, DNAJA3, TGM3, IFI27, AADAC, DSP, SERPINE2, GNA15, TMEM41B, OXTR, SLC6A14, MYOT, FBXO11, JCHAIN, IFI44L, BEX3, RAB38, RPL26, GSTP1,
CLIC5, CREB3L2, LRRC37A3, TPM3, CXCL13, PPP1R3C, ZBED2, OGT, TANK, AKR1C2, KLK12, AQP9, PSTPIP2, PCSK6, IFIH1, FABP5, IFITM1, KRT6B, AMPD1, NDUFB8, TGM1, ELF5, HSD11B1, PAK1, FNTA,
MX1, ALDOB, TGFA, SPINK1, CASP2, DIPK1A, SFTPB, ZNF586, RGS1, MSMO1, SFTPA2, CA2, HNRNPH1, DAPK1, NPEPL1, HEATR1, CACNA2D2
